# Cell-essential genes in TE-1

Organism: Homo sapiens
Source: BioGRID ORCS
Library: Avana (CRISPRn, knockout, Cas9)
Format: Pool, negative selection
Genes scored: 17670
Analysis: CERES
Hit criterion: Score.2 (FDR) < 0.05
Study: Meyers RM (2017), PMID 29083409

To identify gene hits at an FDR < 0.05, ORCS estimated FDRs for the CERES Avana dataset using customized gold-standard positive and negative sets of genes. The custom positive set included genes essential in at least 90% of cell lines in both the CERES Avana dataset (PMID:29083409) and the 10 lines included in Bertomeu et al. (PMID:29038160). The custom negative set included genes essential in zero cell lines from one of the two datasets and in <=10% of the other dataset.

Hits (1886):
RAN, POLR2L, PSMB3, CDC123, SNRPF, SNRPD1, PSMD7, SMU1, PSMA1, PSMD14, CCT3, EEF2, PRPF19, PSMA3, PSMA6, SNRNP200, ETF1, PHF5A, YRDC, MASTL, NUDT21, EIF2S1, VCP, SARS1, WEE1,
YARS1, GINS2, POLR2E, COPB1, BUB3, POLR3B, RUVBL1, FAU, LSM2, KPNB1, TXNL4A, PAFAH1B1, HAUS1, RPL37, UTP4, SNRPE, ESPL1, PSMB5, MAK16, RRM2, RACK1, ANKLE2, DYNLRB1, CHEK1, NARS1,
DTYMK, POLR1C, KIF11, RPL4, SF3A1, CHAF1B, RPS20, SPC24, XAB2, FARSB, POLR3A, EIF3A, PCNA, RPL12, PRPF8, RRM1, INTS11, SRSF2, BUB1B, AARS1, NEDD1, CDCA8, COPB2, RPS29, SNRPA1,
RPS6, DPAGT1, COPA, DDB1, MTBP, EIF2B3, RPL23, DONSON, RPS9, HNRNPK, CARS1, UTP15, PRELID1, RPS13, SF1, POLR2B, SNRPB, SF3B5, PDRG1, POLR2D, CDK1, NIP7, PUF60, XPO1, RCC1,
POLR3H, RPL14, MED30, PPWD1, VPS25, CDC16, RPL18, DHDDS, ATP6V0C, HSPA9, DBR1, SEC13, ATP6V1F, TRAPPC3, CDC45, RACGAP1, RRP12, SF3B3, PFDN2, POLR2I, CDK7, NCAPG, PRPF38A, ATP6V1B2, LRR1,
RPL7, SNRPD2, POLR2J, ANAPC11, TBC1D3C, COPS5, BRF2, RNGTT, SEC61A1, RPLP2, RPA1, RPS11, KARS1, NCBP2, RPL3, SS18L2, ZMAT2, BUD31, CPSF1, PPP1R12A, RUVBL2, POLR2A, TUT1, PSMA5, SF3A2,
TIMELESS, CCT4, NEDD8, PSMB4, CLTC, UBL5, ATP2A2, CDC23, ALG11, PLK1, RPL27A, CLNS1A, RPS16, ISY1, TRAPPC11, HARS1, SBDS, U2AF1, TCP1, SNU13, TRMT112, MTREX, MIS18A, CWC22, NLE1,
RPL11, TUBGCP2, RFC2, MVK, RPL27, RSL24D1, SF3B4, TRAPPC4, CCNA2, DDX49, PSMB6, YJU2, MED11, DHX15, XRCC6, NUP85, SBNO1, PRIM1, WDR1, RPL9, PSMA2, GINS1, CRNKL1, CKAP5, EIF3I,
DHX8, POLR2C, INTS9, CIAO3, SDE2, DDX54, GUK1, CDC27, COPS6, PRC1, TANGO6, POLR3K, PRPF31, TXN, EIF1AD, DNAJC17, RPL10A, RPS15A, FBL, NHLRC2, DHX37, ARL2, POLR2G, SRSF3, RPS17,
SAE1, NOP58, PSMD13, NOL10, CENPN, DAD1, ORC6, NUP93, WDR74, CLP1, CDC5L, DTL, TSR1, RNPC3, SFPQ, ANAPC4, CNOT3, RBM22, SMC2, INCENP, PSMD4, TARS1, ECT2, WDR43, SNRNP25,
RPL8, ISCU, PSMC3, CNIH4, RPS19, WDR12, ACTL6A, RPS28, TUBG1, RPAP1, SRP14, LTO1, TRAPPC1, CCT2, POLR3F, IK, EFTUD2, AURKB, RPL37A, PMPCA, EIF3CL, CHD4, LONP1, ATP6V1A, RPA2,
MCM7, CDC20, COPS3, PSMA4, EXOSC8, LSM7, PWP2, EIF2B2, CPSF3, WDR18, NUF2, LSM8, HINFP, DDX10, CTDP1, RFC3, LUC7L3, SNAPC1, CENPW, SPOUT1, NACA, RPL24, CFAP298, GPN2, DUT,
MED8, CENATAC, PRPF38B, IMP4, EIF5, TOP2A, PDCD11, PELP1, THOC7, UTP20, ZPR1, POLR1B, BIRC5, ARIH1, RPL19, GPN1, DYNC1I2, BYSL, RPN1, TIMM10, RPS24, RBM8A, CENPK, SPC25, RPL18A,
EIF3G, PSMB2, ACTR1A, SLU7, SNRPG, EXOSC6, CAPZB, NOP56, CPSF4, NAA50, RPAIN, COPZ1, NUTF2, POLE, GEMIN5, COPG1, RPL5, ERH, RPLP0, CHMP2A, NIFK, GPS1, AIRIM, DYNC1H1, COPS8,
DDX55, NUS1, WBP11, MMS22L, USP36, RBBP6, SNAPC3, SSRP1, WARS1, MDN1, GINS4, SF3B1, POLR1A, KIF23, EIF4A3, GGPS1, RPL7A, TRRAP, ABCE1, UBTF, RPS14, PRMT5, RPL31, ZNHIT2, CTCF,
RSL1D1, CHMP6, NOP2, RBM14, POLE2, METTL16, SNRNP35, SAP18, PSMD6, RABGGTA, PRPF6, RABGGTB, ZMAT5, MRTO4, ATP6V0B, BANF1, TAF5, GSPT1, RPL17, CDT1, PSMD3, PAM16, OSGEP, MCM5, BUD23,
TAF7, RAE1, ATP6V1G1, SART1, PLRG1, SF3B2, WDR7, ARCN1, CCNB1, UBR4, COPE, SSU72, DDX41, TRAPPC8, SYS1, DCTN5, MYC, WDR82, RPL32, U2AF2, NSF, CHAF1A, GTF2B, NOC3L, GPN3,
NELFB, RPS18, SRP54, SNRPC, PKMYT1, IARS1, WDR75, TRIAP1, SNW1, PCBP2, GTPBP4, NAT10, SF3A3, FOXD4, TTC27, HAUS5, SAP30BP, TOMM22, USP5, ANAPC2, MTOR, CDC37, SLC39A7, TRNT1, COPS4,
CFL1, NOP16, SUPT6H, TBC1D3H, CIAPIN1, PSMC5, SMC3, CPSF2, SRSF1, MARS1, PFDN6, CRCP, IARS2, GTF2A2, URB1, SKP2, MAD2L1, NAA15, TBCB, NFS1, INTS3, XRN2, RAD21, POP5, PHB1,
CSE1L, TAF6, SOD2, ZNF830, POLR2K, TUBGCP4, PHB2, AQR, TONSL, NUP43, MCM4, NUP133, MCM2, SNAPC5, SENP6, GINS3, PSMC1, ABCF1, EXOSC4, CHERP, WDR55, TRAPPC5, NOP10, ELP3, NDC80,
SRSF7, GTF2E1, QARS1, INTS5, SACM1L, SNRNP70, RRS1, KRR1, VARS1, POLD3, SON, SNRPB2, HSPE1, TPX2, HYOU1, RPS3, EIF3E, RBM25, NOL6, CIAO1, RPS15, PSMD11, NUP98, CDC6, SMC4,
RBM17, EXOSC2, POLD1, RANGAP1, EMC3, HMGCS1, SCAP, SNRNP27, NCBP1, NXF1, TXNL4B, PSMD1, RPP21, GAPDH, SRRM1, ELOB, PPAN, OIP5, YARS2, ELP6, NPLOC4, SUPT16H, UBE2I, MCM6, WDR77,
SMG6, CDCA5, HAUS6, NOB1, CSNK2B, SRBD1, RPL38, SOD1, GNL2, POLR2F, RPL23A, LARS1, PCBP1, EMC7, MED22, TERF2, HNRNPC, DPH3, RPP30, FIS1, RPA3, RPL26, ATR, ANAPC1, SKA3,
RBBP8, BANP, DCTN6, CENPT, WDR5, RPL13, INTS6, ALG2, EPRS1, SMN2, DDX18, SEH1L, NRDE2, PPP1R2, HSPA5, PRMT1, IPO7, PSMA7, LYRM4, PMPCB, EIF3D, TBCD, CDC7, GTF3A, TAF1C,
RPF2, THAP1, EXOSC5, GBF1, PSMG4, BOP1, GET1, MFAP1, NMD3, SLC7A6OS, POLA2, IMP3, PSMC6, H3C15, KIN, RPS27A, RPS25, ECD, NRBP1, PRELID3B, TICRR, PSMD2, HSPD1, RPS23, SNAPC2,
SHQ1, SART3, PSMB7, RBBP4, DARS1, TBCA, UPF1, UBE2M, NCAPD3, TAF10, ROMO1, FOXM1, EIF3F, SNUPN, AURKA, THOC5, EIF2B4, RBM39, ALG1, RFC5, RCL1, PPP1R15B, LETM1, POLR1E, PCID2,
ARMC7, RMP64, DDX56, EMC4, FCF1, EIF4G2, NVL, PPP1R10, STX5, MRPL21, ST20-MTHFS, ELP5, RPLP1, RPS8, PES1, VIRMA, ACTR2, CCT8, SNF8, DDX24, TNPO3, SUPV3L1, MCM3AP, HAUS4, NUP160,
DDX47, CTR9, RPL35, AFG2B, SMG1, HNRNPL, KRI1, GRPEL1, COPS2, MRPL10, SYF2, SUPT5H, INTS1, RPL36, WDR3, RPL15, UQCRH, SLC25A3, LSM6, NAPA, TCOF1, BMS1, VPS28, TSPYL5, RPS12,
SYMPK, CACTIN, PAK1IP1, GET3, AHCTF1, UTP3, PRPF4, TMEM258, ACTR8, RRN3, PPIE, POLR1H, EIF2B1, TAF2, TUBGCP5, MYBL2, TMA16, EIF4E, RPTOR, RPS3A, MED4, JAZF1, FNTB, NUP107, TLN1,
POLR3D, UBE2N, GMPPB, POLR2H, DHX33, HYPK, CDK9, MED6, CDC40, ACTB, CHCHD1, TSG101, UPF2, TBL3, NFYC, RARS1, ILF2, URI1, NUP88, NUDC, SRFBP1, U2SURP, CUL1, NSA2, LSM3,
TUBB, TIMM44, EBNA1BP2, NOL12, BRIX1, PPIL4, BRD4, ADSL, NOP14, MED17, RPS7, METTL14, RAD51, FAM25G, NCAPD2, NOC4L, ESF1, PHAX, ATP6V1C1, KIF18A, EIF3B, CSTF3, ALG14, MED28, HSPE1-MOB4,
ZNF207, NAE1, EEF1G, KANSL3, ILK, FARSA, PSMC2, RFT1, RBBP5, RAD9A, EXOSC10, SRP72, RBM28, CCNH, NFYB, THOC3, TAMM41, BRF1, NHP2, HAUS3, FBXO5, PCF11, SPCS3, CMPK1, ELP1,
DMAP1, SCD, INTS7, SGO1, SNAPC4, GTF2H4, MIS18BP1, MPHOSPH10, PELO, SASS6, MRPL57, SRP68, DCTN3, COG3, MED26, TAF8, CDK2, SREBF1, RPP14, AKIRIN2, EIF3M, CPSF6, KAT8, TBCC, RRP1,
NOL9, KLC2, LSG1, ILF3, CCNK, EEF1A1, H2BC11, MED7, NCAPH, TTK, PGS1, MAT2A, GEMIN6, CCDC86, ANKRD20A2P, AGAP6, NDOR1, DDOST, RBM19, TIPIN, MAD2L2, ELP2, GMPS, PLK4, VPS13D,
GTF2E2, EIF4A1, MRPS21, EEF2KMT, ACOX1, GOSR2, WNK1, EXOSC3, TOP3A, NELFA, DHPS, CTU2, INTS8, RTF2, USPL1, RPS2, EIF5A, RPAP2, RPP40, CDIPT, CSTF1, GARS1, PPP1R8, KIF20A, SMARCA4,
DDX59, EXOSC7, RPL17-C18orf32, NUP205, KCMF1, HDAC3, TIMM13, SKP1, ATP5F1B, STX18, TUBGCP6, EIF6, TTI1, POLR3E, VPS51, NCAPH2, TOPBP1, PRPF40A, PPARGC1B, CTPS1, PRPF3, URM1, CIAO2B, RPE, PTPN23,
ZC3H8, DDX42, PMF1, SRP9, EXOSC9, MRPL43, MBTPS1, NAA25, SMNDC1, ELAC2, RAD17, SPCS2, SPDL1, HJURP, OR1J1, RPS5, PAF1, UTP18, DDX23, AFG2A, LSM4, LTV1, UBA2, KAT5, WDR70,
GNL3, PPP1R7, INTS2, POLR3C, NOL11, FAF2, POTEG, CDC73, YPEL5, MRPL27, CHMP3, MYBBP1A, PSMB1, AQP7, CHORDC1, GGTLC2, ZNHIT3, NAPG, ATF4, MARS2, CHCHD4, OTOP1, EFL1, MRPL38, ZBTB11,
IPO11, TARS2, EIF2B5, ACIN1, PREB, XRCC5, HNRNPM, TINF2, LCE1C, GTF2F2, ERCC2, AP2M1, TOP1, TFIP11, RNMT, PABPN1, EMC1, PGAM1, TSEN54, ZC3H18, TOMM40, MRPL18, UTP6, MTPAP, PNN,
CRLS1, CENPH, DCTN2, MCM3, SEM1, FIP1L1, GTF3C6, PGD, CBX1, RFC4, CEP131, CENPE, INTS4, TPR, MRPL12, EIF3H, DDX20, UTP23, ALYREF, CHMP5, RBMXL1, TACC3, RPS27, RPL6, VMA22,
PSMD12, ATP1A1, MRPS23, SMG5, TPT1, RRP15, RPL34, PYROXD1, ATP6V1E1, SCFD1, NBEAL1, GTF3C2, VHL, RIOK2, KRT18, CENPA, IPO13, EIF1, SLC35B1, MRPS14, RNF8, RPN2, MRPL53, SMARCB1, MIS12,
NUP214, DNM1L, DDX51, SNIP1, TRIT1, PEX26, PPP1R11, YKT6, KRABD5, TMED7, EP400, METTL3, ATP5F1A, NRF1, IER3IP1, RTCB, SNRPD3, ALG1L1P, FAM32A, ZNG1B, LRRC37A3, BRD2, TTC1, DNAJA3, ARRB1,
PPRC1, HMGCR, RNPS1, ZNF559, BORA, PIK3C3, RPL30, SF3B6, MOCS3, EIF4G1, DNAJC8, TFRC, ALDOA, ANAPC5, PSMG3, AFG3L2, SRSF11, ELL, MRPL16, LSM11, PAXBP1, EPN3, RPAP3, PFN1, EIF4B,
VMA12, NOTCH2NLA, ATP5F1D, RIOK1, USP8, NPAT, SKA1, GEMIN4, UBAP1, PABPC1, ATP6V1H, HAMP, GJA3, TMX2, HAUS8, CWC27, RPL28, ZNF407, WDHD1, RIC1, CDC42, DSN1, GRB2, CTNNBL1, NAA20,
NUBP1, CCDC59, H2AX, DERL2, AHCY, CCT6A, POGZ, GALP, TUBA1A, CEBPZ, ZCCHC9, AP2S1, NUP54, PKM, PPP2R1A, H2BC13, UBA3, ZFP90, VMP1, MVD, EWSR1, RNF168, GTF2H1, RBM48, ANAPC15,
POP1, PPP6C, KRTAP5-7, SDAD1, SRPRB, ACTR6, LRRC37B, MRPL41, MMS19, ETFB, PC, TTC4, TMED2, BUB1, BNIP1, FTSJ3, GOLGA6A, CNOT1, ERCC3, ANAPC13, DIMT1, AK6, PEX6, ZSCAN20, THOC1,
ANAPC10, TUBGCP3, DHX16, DNAAF10, ZCRB1, TBC1D3B, SEC61G, CCT5, DCTN4, PPY, GTF3C1, IDH3A, NOPCHAP1, RRP7A, RPL7L1, FGF10, POLR1F, TRMT5, RPS19BP1, COX5B, DCLRE1B, H2BC4, MRPL33, CMTR1, PNPT1,
MRPL45, RGPD6, NUP62, SPRTN, BDP1, PYM1, ATP5ME, KNL1, MRPL15, HGS, C9orf78, RAD51D, CHGA, STRAP, MRPL49, WSCD2, MRPL39, HARS2, NAF1, OSTC, MNAT1, SYT1, GRWD1, CCDC174, RTF1,
KLHL11, UBA52, HMGN2, H2AC20, YAE1, ATP5F1E, FAM86B1, ACO2, BIRC6, THG1L, WTAP, MED20, NOS1AP, RBM42, FEN1, WDR24, WDR46, RPL41, TEN1, PDE4DIP, NDUFS5, CDK11A, PPP4C, SURF6, YTHDC1,
STRN, DDX19B, TMED8, NCAPG2, MYADM, IFITM3, GAK, RPS10, SLC39A5, ATRIP, NOP53, OR6F1, GTF2F1, ZNF492, CACNB3, NOL8, MRPL4, H2BC14, ANKRD49, ATP6V0D1, TAF1B, ATP5MF, MRPS6, MYO1H, MFN2,
NBAS, DDX27, SUMO2, VPS4A, PDCD7, PRRC2A, SRP19, ACTR10, YJU2B, ARPC4, OR2T3, ACSL3, TUBA1B, TELO2, SGF29, GTF2H2C, UFD1, HEATR1, ARPC3, OR4F4, DDX11, HNRNPU, PI4KA, PEX1, COX7C,
PPIL2, DHX9, UTP25, LSM5, BRCA2, TPP2, MRPS11, LIN9, SLC39A10, CEP43, PSD4, PPIH, ZNF236, CNN2, UNC50, ZBTB17, SARS2, DCTN1, PDAP1, KCTD10, KTI12, LSM10, MRPS7, PRDM10, GTF3C5,
FNTA, KDSR, SPATA31A6, GTF2H2, RNF25, DNAJA1, MRGBP, PTCD3, CNOT2, UBC, TRPM7, RPSA, IFITM2, ATP6V1D, GSDMA, ORC1, MEPCE, MAGOH, SUGP1, PPAT, TBP, TSFM, COX17, THAP11, TP53RK,
HAPSTR1, OR8D1, SLC25A10, MRPL2, NOL7, IFT70A, HSD17B4, NOLC1, ZBTB35, INO80, DHFR, PTTG1, SETD1A, ARGLU1, RNF14, MRPL55, UTP11, POU5F1B, EARS2, RPF1, WDR33, SDHAF2, YY1, PPIL1, SMARCE1,
CUL3, DNAJC13, URB2, METAP2, ADAR, SFSWAP, EIF5B, GLE1, MED21, TUBA1C, MED18, TUBB8, AATF, PTPMT1, NKAPD1, NUBP2, NUDT4, TTI2, TARDBP, OR5K2, BRMS1, ZNF254, OR7D4, SRCAP, PLEKHG3,
EXOSC1, DIS3, ZNF574, H2AC12, TEX10, CAP1, C19orf53, SRSF6, RNF4, SLC38A7, NUCB1, MRPL23, ESS2, TBL1XR1, H2BC6, OR7A10, PSME1, ASB4, NBPF11, COG2, HSCB, AGAP5, RBX1, DHX38, PXN,
VARS2, H2AC4, PPAN-P2RY11, MAEA, LARP4, LINC03124, PPM1E, RPS21, BRCA1, MRPS27, FMC1-LUC7L2, DSCR4, WDR26, SDC1, ARPC2, ATP5F1C, NUP153, CAMLG, OR7A17, CAND1, MRPL13, PDCD2, PRPF18, CYCS, OR4S1,
DDX39B, NUCLEOLIN, UBE2D3, XPO5, NUP58, EIF2S2, RPL36AL, RRP9, MLST8, UBXN4, LIN54, C12orf56, RGP1, RUMY2, MRPS5, CSNK1A1, MRPS16, ZNF317, CFDP1, NPEPPS, AARS2, MRPL14, OR1J4, SAMM50, SNRNP48,
NOC2L, MRPL17, INTS14, RBAK-RBAKDN, IPO9, PEX5, NMT1, HIRA, KRTAP4-2, OR1D2, RAD51C, TICAM2, CENPC, MRPS18B, PWP1, TIMM23, PLA2G10, PSMC4, IYD, ZNF676, ST20, MRPS10, STIL, RPL29, SEC16A,
LSP1, UBE2Z, RAC1, DDX19A, PPA1, TEAD4, COG4, WDR25, TNNT2, PARS2, ZWINT, COX5A, YBX1, SLC7A8, TMEM167A, H2AC13, TRAIP, SMC6, OR10Z1, ITGB7, STAT5A, RAB18, ZNF687, CPNE7, ITGA3,
TBCE, SNRNP40, TPI1, ZNF382, ZNHIT6, MRPL34, UQCRC2, VPS41, GNB1L, PSMD8, MRPS22, SETDB1, CCT7, BCL2L1, DIDO1, MRPL46, CXCL14, STARD7, CYC1, CHMP1A, FARS2, SYVN1, ATXN7L3, TIMM9, POLG2,
DDX46, RANBP2, SRRT, EXOC1, CKS1B, ELOC, MKNK1, COG8, WBP1L, MRPL20, PTPA, TAF6L, NOP9, HSP90B1, HAPLN2, TAPT1, CWC25, GFER, VPS35, ZNF442, LENG8, MRPS9, MRPL3, DAP3, GAR1,
DNMT1, CRIPTO, FKBP3, GTF3C3, GOLGA6L6, ISG20L2, MTG2, BTBD9, H3-3A, CPOX, KIF14, CTNNA1, GTF2A1, NOM1, VPS72, NPB, TAF12, SET, NELFE, PEX10, NSUN4, POLD2, CREBBP, SSB, RNF5,
CINP, KRTAP5-9, DNAJC9, CTU1, ZNG1C, TAF1D, REV3L, TGS1, RTTN, ISCA2, ATXN10, SMUG1, SEC63, MRPL44, CWF19L2, TIMCC, NFRKB, COASY, LRPPRC, DDX21, BTF3L4, MRPS18A, GOLGA6L1, SKIC8, GSTT2B,
BARD1, RARS2, LAMTOR2, LIMS1, COX15, TOMM20, AHCYL1, DLG1, OR4C6, DPPA5, HLA-C, COG1, ACTR1B, MRPL54, MRPS35, LARS2, OR51E1, NELFCD, H2AC18, HOXD13, RCOR1, MT2A, TWNK, TSEN2, CENPS,
DDX6, LURAP1L, YEATS2, ATP5PB, TKT, PIK3R4, CHMP7, DHX29, RFFL, CYFIP1, CFD, MMP10, KIF20B, TEPSIN, CYB5B, OR8K1, STN1, KRT10, C1QTNF4, VPS37C, EXOC7, TFAM, PPP1CA, H2AC14, DDN,
HECTD2, EMC2, EXOC5, NBPF3, MRPS24, GTF2H3, ELOA3BP, GTF3C4, BCLAF1, ABCG1, PPP2R3C, SUCO, ARGFX, COQ4, PPP6R3, GABPA, SLC35G6, PALB2, TMEM41B, YIPF5, RAB6A, DENR, KRTCAP2, SOCS3, PDPK1,
FBXW11, LAMTOR3, GFM1, ADRM1, COX11, FDPS, PEX14, YPEL1, YEATS4, MOG, NCKAP1, INTS13, PPIAL4G, POLRMT, HNRNPH1, COX6C, C1QBP, MRPS31, CMKLR1, H2AC6, KANSL1, GPR17, CTNND1, SMAGP, TOR2A,
PAICS, VPS18, CRKL, ZNF692, RTRAF, RICTOR, MTRNR2L1, CCAR1, GCN1, SLBP, RABIF, TRIM49C, KCNC3, PLEKHN1, EXOC4, TAF4, HOXB13, UBQLN4, OR2M3, TRPV3, ZBTB39, MCL1, LINC03040, MRPS12, BUD13,
DPY19L2, C6orf15, CHLSN, TADA2B, MRPS26, USH1G, NSMCE3, SRF, ZFC3H1, ZFP69B, ARID3A, VPS37A, TERF1, CORO7-PAM16, EEF1B2, NSL1, SCYL1, GOLGA8N, TEAD3, EPOP, MED9, NPM1, RPL13A, FXN, UQCRC1,
CASC3, CLK2, ATP5PO, ZNG1E, MED31, NPHS1, NDUFAF8, SPAG5, ARFRP1, UQCRFS1, USP39, UFM1, MRGPRE, PFAS, SH3RF2, ATIC, ARHGAP9, CCDC51, DXO, SLC9B1, MRPL32, C8orf44, TEX2, SARNP, CRACD,
OLFML3, TFDP1, PPP1CB, TNFAIP2, BTF3, BHMT2, ITGB1, TMEM184A, GPX5, EDC4, MED19, STXBP1, PRORP, MRPL51, TPM2, MED27, NPM3, ZW10, GYS1, UBA6, MCRS1, H3C13, HJV, TUBA3D, MRPS25,
TPRKB, JHY, NUP155, MRE11, HAX1, SDHC, ARL4D, MRPL19, SLC7A5, EDAR, DHX30, PPIA, CDC26, ADAT2, XYLT2, PIGS, ZNF74, UBE2Q1, MT1G, TEFM, TGFB1I1, ZNF24, NSMCE1, MAD2L1BP, AURKAIP1,
CCDC137, MAP2K7, CHTOP, TRIM48, LCE2A, DEK, PISD, NT5C3B, QRSL1, DCAF15, NDUFS8, BCL9, CTC1, WDR36, CSDE1, GOLGA8K, NDUFAB1, HAUS2, TXNRD1, SRPRA, TSC22D2, SLC25A26, MRPS34, PRODH, EIF3J,
DHX36, NUFIP1, TBC1D29P, STYXL2, GAS2L2, RAD52, THAP12, MRPL9, AIDA, UQCC2, CCDC9, ZC3H13, ZNF763, PPA2, CLSPN, NFKBIE, LARP1, DR1, CENPL, PSMD9, PFDN5, UBE2L3, WAPL, TWF1, KMT2D,
KDM2A, ZFYVE19, H3-3B, IDI2, NUMBL, ZNF728, TMEM132A, NDUFB6, MTRNR2L8, BCAS2, CTDSP2

Cells: TE-1 (Esophageal Squamous Cell Carcinoma Cell Line)
Setup: Timecourse, 21 Days
Phenotype: cell proliferation
